# GATA4 OE MOUSE GSE66016 CREEDSID GENE 2651 DOWN

Organism: Mus musculus (genes given as human orthologs)
Source: ChEA3 benchmark signatures
Content: genes that go down after a single transcription factor is knocked out, knocked down or overexpressed (GEO study)

Genes (291):
ACLY ACTA1 ADIPOR1 ADNP AGRN ALAD ALYREF ANXA1 ANXA3 ARL6IP1 ARPC5 ATP1B3 ATP5F1B ATP5F1C ATP5IF1 ATP5MC3 ATP5MF ATP5MG ATP6AP1 ATP6AP2 ATP6V1E1 ATXN2 AURKA B2M BAG1
BET1L BOLA2 BRD3 BRIX1 BRMS1 BTF3 C1QBP CAVIN2 CBFB CCAR1 CCDC86 CCL5 CCN2 CCNG1 CCT4 CCT6A CD9 CDC20 CDV3 CENPT CHAC1 CHCHD1 CITED2 CLIC4 CLTA
CNIH4 COPS2 COPS6 COTL1 COX10 COX19 COX4I1 COX5A COX6A2 COX6B1 COX6C COXFA4 CPE CST3 CSTB CTPS1 CYC1 EEF1A1 EIF2A EIF3D EIF3L EIF4A3 ELOVL5 EMP1 EPHX1
ERP29 ETF1 ETFRF1 F2R FARS2 FARSB FASTKD5 FBLIM1 FEN1 FNBP1L FUBP3 GABARAP GARS1 GET3 GGNBP2 GJA1 GPNMB GPX1 GPX8 GRINA GRN GTF2H1 H1-2 H2AZ1 H3-3A
HAT1 HERPUD1 HIBADH HMGN1 HMGN2 HMGN3 HNRNPAB HNRNPC HOXC6 HOXC9 HSPA9 HSPB8 HYAL2 HYPK IGF2 ILF2 ISCU JOSD1 JPT1 JTB KLHDC2 KLHL41 LAMP1 LARP4B LDB1
LITAF LSM3 LSM8 LUC7L3 LYPLA2 MAP2K3 MAPRE1 MAT2A MCM5 MDM2 MED6 MFGE8 MFSD1 MIDN MORF4L2 MRPL12 MRPL22 MRPL30 MRPL40 MRPL46 MT-ND4 MYL11 NDUFA10 NDUFA12 NDUFA2
NDUFA9 NDUFB6 NDUFB8 NDUFS7 NIBAN2 NME4 NMT1 NPM1 NPM3 NPTN NUDT5 NUP43 OSTM1 PABPN1 PARD6G PARK7 PARL PCBP1 PDHA1 PDLIM3 PFDN2 PGP PHF5A PIGX PITX2
PKIA PLRG1 PNO1 POLR2J POLR2L PPA1 PPIA PPIC PPID PPP1R18 PPP2CB PPP4C PRDX4 PRELID3B PRPS1 PSAP PSMA2 PSMA4 PSMB1 PSMB2 PSMB3 PSMB4 PSMB7 PSMC2 PSMC3
PSMD1 PSMD13 PSME4 PUF60 RAB2A RAB31 RABGGTB RANBP1 RARS1 RASA1 RNF44 RPA1 RPL10A RPL27 RPL35 RPL36AL RPL37 RPL38 RPL41 RPL9 RPLP1 RPLP2 RPS11 RPS12 RPS19
RPS2 RPS24 RPS27A RPS27L RPS29 RPS4X RPS6 RPS7 RPS9 RSAD2 S100A11 SAP30 SEC13 SELENOS SERINC1 SF3B2 SIVA1 SLC25A5 SLC39A6 SLC6A6 SLIRP SMN1 SNRPD1 SNRPD2 SNRPD3
SQSTM1 SRSF1 SRSF2 SRSF5 STBD1 STRAP SUMO1 SYPL1 TAX1BP1 TCEAL8 TCEAL9 THYN1 TIMM17A TMEM126A TMEM184B TMEM234 TMEM41A TMSB10 TNFAIP1 TNFRSF12A TNNC1 TNNC2 TRA2A TRIM72 TRUB2
TUBA1B TUBB4B TXNL4A U2SURP UBL5 UQCR10 UQCR11 UQCRC2 UQCRH UTP11 UTP4 VDAC3 WSB1 ZFAND2A ZRANB2 ZYX
